LIVF001-028
Homo sapiens, Harmonizome dataset LINCS L1000 CMAP Chemical Perturbation Consensus Signatures

Set type: small molecule perturbation
Association: gene-small molecule associations by differential expression of gene following small molecule perturbation
Measurement: gene expression by L1000 assay

Increased expression (276):
PRKCH ABHD6 ADGRE5 AGL ID4 RALGDS STAT1 CD40 ZMIZ1 MEF2C ST6GALNAC2 C2CD5 IRS2 TM4SF4 RALBP1 MYOT ELMO1 C5 ATP2B2 BATF ALCAM APOLD1 ITPK1 DYNC1I2 RRS1
SMURF1 COX6C DAAM2 DKK2 SNF8 ANKRD28 TNNT1 PCGF3 LDB2 TDRD3 LMO3 CD81 CST1 LAS1L WBP1L SERINC3 MYOF CEP112 LINC00623 FBXW4 PNMA1 MMRN2 FBXO41 TSC2 RCAN1
MXI1 KLF3 FAF2 KIF5C TMEM185B IGHMBP2 DAP TBC1D5 SLC35F2 TLE1 MYH8 OXTR BLTP1 KMT2A ANKRD10 EGFR FAM110D FMO5 MRFAP1L1 EIF3G CASQ2 CD2AP CCN2 ADGRL1 GAS7
LOC202181 MUC5AC RAB40B C14orf132 CAND2 TRAK1 PINK1 KIAA0232 OLFML2B ACVR1B KCNN3 ELOB MFAP5 FYCO1 WASHC4 PPP1R16B GPNMB STUB1 CAMTA1 CNN1 SYNM NELFA SPINK1 CALHM2 GOLGA8A
SLC16A5 ITGB4 PYGM GATAD2A LIMS2 FRAT1 PRSS23 GADD45B CYTH2 GPR137B ATP2A1 AREG MYL5 DSG2 UCN PPP1CA NPRL3 TNNI2 CSNK1E SSH1 NR1H3 SOX4 RTN3 FRYL NPR2
NUDT11 DEDD TIMP3 LRP12 HMGCS2 BDH1 GOLGA8H THBS3 RYR1 GLUD1 TNN MGAT5 DENND5A VCX2 RXRB IMPDH2 TPM2 FLI1 CEP250 KIF3B PCCA RNF115 TNFRSF21 R3HCC1 CSN2
TUBA1A ELN SCGB1D2 PIK3IP1 ADCY3 THBS4 CBX7 RUNX3 SEPTIN11 ARHGAP5 ATP1B4 PDK4 DUSP8 AGTR1 CLCF1 GBP2 ZNF324 ACTN2 LPIN1 PTPN21 JADE1 KTN1 UST ETV2 SLC9A7
TRMT9B LAMB2 DYNC2H1 ACTA1 ARHGEF17 FNBP1 GLRX5 TRAPPC6A MMP19 ART4 KIF13B PTOV1 LINC01278 SPARC ARHGEF4 PRSS1 ADI1 MYH7 CD44 HSD17B11 CLIP3 RNMT DUSP4 IGSF3 CAPN11
PLA2G7 VPS13C B9D2 CEP131 MAN2B2 NFKBIA CMAS FOXB1 DYNLRB1 CAVIN2 GAMT SNW1 GDPD5 GZMM CACNA1G SRC SPOP KLF6 ERF IL17B ASXL1 FOXN3 SCGB2A2 RAB5A ZNF335
AHR MYOM2 RGS11 WNK1 YPEL1 ALK ROBO3 ADGRA3 FAXDC2 ZBTB16 PHIP TNNC2 MACF1 MYH2 NTRK2 UTP3 EMP1 PER2 BACE1 SYNE1 ABLIM3 ZNF76 CLK3 ACTG2 RHBDF2
FAT4 GPX4 GGNBP2 MTMR9 AIP LRP1B VWF ARID5A MBD1 KDM3B MAFB WDFY3 GSN WASF3 TRIO STUM EPAS1 ZNF778 RPL39L RAD54L2 MAP7D3 JAM3 KDSR EBI3 TMEM212
TNNI1

Decreased expression (278):
ISOC1, NVL, PFKL, CAST, PYGL, RNF167, ICOSLG, RALYL, CCR2, COASY, MT4, CCNT1, SEC23B, PRLR, RAB31, SOCS2, MOCOS, RPS4Y1, PRY, ERCC8, PREB, NPHS2, CHPF2, CORO2B, GAL3ST4,
TFB1M, NAT2, NOS2, GLRX2, TTC22, INTS7, CNTNAP2, GPATCH2, BCL2L14, OR12D3, SLC12A1, TMPRSS11D, BMP5, RGSL1, CEACAM1, TYW1, UBFD1, KLHDC8A, COX10, S100A12, NHEJ1, MAF, AIPL1, MED31, TBCA,
AK4, SPOCK2, PRKAR2B, CKAP4, PKLR, MMP8, SLC22A6, AQP2, HK3, CARMIL1, INE1, TCTN1, PI3, NSFL1C, SEMA6D, OR7C2, PSTPIP2, LMAN1L, SAA4, POLR3B, PRKG2, NAT1, NOX4, KIF5A, PLOD2,
PRAMEF10, SLC5A6, ALDH7A1, PREPL, MSH3, FCN1, FCER1G, BNC2, NCR2, ZNF816, PIPOX, HES2, PGLYRP1, ALDH3A2, STAC, CIAPIN1, ZNF133, ZNF280B, HS3ST3A1, UMOD, NR2E1, SP4, PTGDR2, ADRA2B, GOSR2,
SLC13A3, PCNA, PIP5K1B, MPO, PGAP4, MAPK10, PLBD1, MAP3K13, RPP40, P2RY2, SLC22A14, BIN2, ENTPD5, CRNN, HOXB13, LRRC19, TUBA4A, ATP7A, PRR14L, KLHL1, PROP1, CISD1, DENND2A, SLC2A9, CEACAM7,
AOC4P, NOCT, PTPRO, EAF2, CLCA4, PKNOX2, CRYAA, CYP4F2, DEPDC1, DNAJC11, GSK3A, TFAP4, TAS2R13, KIAA1549L, CAMP, SSR1, UNC5C, CSTA, DRICH1, CD177, KANSL2, CKS2, DNAJA3, TAGLN3, OR6A2,
STAM, IL1RN, KCNA2, TPMT, MVK, BRWD1, ZNF556, PDXK, CDK20, RET, CD46, FICD, CYTL1, PAX1, ABI3BP, VSTM4, RPH3A, MPHOSPH8, TMSB4Y, ATP6V1G1, RRBP1, SRPRB, CCDC7, TNFAIP8, PWP1,
VAV3, ENOX1, ELANE, HSDL2, TMPRSS5, PNP, CYBB, ATP5IF1, ENTPD7, SAC3D1, FXN, ZNF576, TMEM165, SH3GL1, PTPN3, RPS3A, OR7A5, VSNL1, POP5, SLC25A17, IFNA17, ETV1, DUSP9, AFF2, AKR1A1,
UGT2B17, DHRS2, DNAJC8, PGAP1, AKAP10, IL33R, EFCAB6, TMX2, CALR, NBL1, RAB14, CFAP70, ATP2A3, CCNH, MICA, P2RY1, ARR3, PRKCQ, ABCA4, GRHL2, SLC37A4, RNASE6, KCNJ1, DNMT3A, PRR34,
KDELR2, KCNA3, RCOR3, FGR, HOXC11, ZFP37, RHPN1-AS1, MKKS, BAG4, PADI4, NSD3, NAT10, PSMB2, FCER1A, ASS1, SIRPB1, DTWD1, PAXBP1, SNAP25, SEC61B, RHOT1, LTB, MCUB, TNFSF13, S100A5,
ECI2, CCDC134, UBP1, PDIA5, PGLYRP4, KANK1, RABL6, KRT24, POFUT2, MLX, MON2, FGFR4, CRYM, ZNF442, RNASE2, ANK2, TFAM, TMEM45A, BHMT2, ACADSB, CYP17A1, NCF1C, APOL6, HEATR3, PCDH12,
GNB3, CCND2, TERT
